STUB1
Homo sapiens, Harmonizome dataset CM4AI KOLF21J CRISPRi Gene Perturbation Atlas

STIP1 homology and U-box containing protein 1, E3 ubiquitin protein ligase. This gene encodes a protein containing tetratricopeptide repeat and a U-box that functions as a ubiquitin ligase/cochaperone. The encoded protein binds to and ubiquitinates shock cognate 71 kDa protein (Hspa8) and DNA polymerase beta (Polb), among other targets. Mutations in this gene cause spinocerebellar ataxia, autosomal recessive 16. Alternative splicing results in multiple transcript variants. There is a pseudogene for this gene on chromosome 2. [provided by RefSeq, Jun 2014] (NCBI Entrez Gene Database, 10273)

Set type: gene perturbation
Association: gene-gene perturbation associations by differential expression of gene A following perturbation of gene B
Measurement: gene expression by RNA-seq

Increased expression (202):
LIX1, MS4A6E, TMEM212, PDE6C, OR11H4, MS4A4E, NPPB, GNLY, CD14, ZNF98, TMEM229A, OR5H2, SCN10A, THPO, DSG1, CHRD, TNFRSF14, NXPE4, SNX20, FOXD1, TXNDC8, BTK, SLC22A13, SIGLEC1, CA6,
SP7, MAGED4, MUC20, NAA11, GALR2, PAX3, PAX9, RNF151, TSGA13, PDIA2, GFRA3, FOXA2, CNTNAP4, NCF1, CLEC19A, GHRL, ZAP70, BHLHA9, LOC124900192, H2AC1, ODAPH, CABCOCO1, CCDC187, PLAAT2, MYOCOS,
ASDURF, DERPC, MEIOSIN, OR52P1, CFAP97D2, KRABD1, SPMIP10, SPMIP9, OR56B2, SPATA31H1, SMIM32, EXOC1L, ADAMTSL4-AS2, CCDC9B, VSIR, MOV10L1, PNPLA1, CLEC17A, PGLYRP2, SBSN, GJD4, MYOC, C1QTNF9, SOAT2, ARMCX5-GPRASP2,
LY6K, PCDHGA9, C3AR1, ROPN1L, ASB11, SMLR1, ABCC12, DOK2, GPR37L1, MIP, RHAG, PYHIN1, MCIDAS, CCL25, KCNK9, ZSCAN4, NOG, OR56A4, CEBPE, PLA2G4E, RGS13, SPRN, FITM1, SLITRK1, ADGRF5,
AMER3, SCN3A, PSORS1C1, DNAJC22, GPR50, FATE1, C2orf66, BPIFB1, SIGLEC15, GPR62, SOSTDC1, DND1, LYPD2, ADAP1, TYR, TSPAN19, SCNN1B, ITGB2, LY96, AKNAD1, SPATA4, PCDHGA3, NUPR1, VWA3B, TEKT5,
PLA1A, CHIT1, HPGDS, ASAH2, ANGPTL5, SLC17A3, BANF2, CD22, AMPD1, OR51I2, ASCL3, ISLR2, MAGEC3, CLEC2B, SPDEF, PFKFB1, MEIG1, CHRNB3, SPACA3, KCNH4, TMEM156, RNF39, A1CF, RXRG, WFDC11,
IRX1, EPHA5, XPR1, MMRN2, ANP32E, DUSP13B, GNG3, NEFM, DERL3, IL17RA, DERL2, ASPHD2, TUBGCP5, DUSP16, PIK3CB, CCDC88C, GNG8, FAM199X, CYP3A4, DPYS, TMT1B, GLRA1, PCDH12, NCCRP1, ARF5,
CA3, TINAGL1, TOX, PRELID3B, COL17A1, MTMR9, OGFOD1, ZNF100, THAP9, UBTF, CALCB, KDM6B, AURKAIP1, ARHGEF35, SMAD9, KDR, CSF1, SELENOK, TOR1AIP2, CTH, CSDE1, SLC33A1, MRPS18A, MOB1A, KLHL35,
NAALAD2, DPY19L2

Decreased expression (102):
- GMNC (geminin coiled-coil domain containing)
- PSORS1C2 (psoriasis susceptibility 1 candidate 2)
- GYPB (glycophorin B (MNS blood group))
- TBC1D26 (TBC1 domain family member 26)
- SHOX (SHOX homeobox)
- SPOCK2 (SPARC (osteonectin), cwcv and kazal like domains proteoglycan 2)
- CCDC154 (coiled-coil domain containing 154)
- MYF6 (myogenic factor 6)
- KCNK4 (potassium two pore domain channel subfamily K member 4)
- LOC390937
- HEATR9 (HEAT repeat containing 9)
- CD86 (CD86 molecule)
- ADAT3 (adenosine deaminase tRNA specific 3)
- TAS2R19 (taste 2 receptor member 19)
- BMP2 (bone morphogenetic protein 2)
- PSD2 (pleckstrin and Sec7 domain containing 2)
- CD68 (CD68 molecule)
- ASB12 (ankyrin repeat and SOCS box containing 12)
- OXER1 (oxoeicosanoid receptor 1)
- TRAF3IP3 (TRAF3 interacting protein 3)
- OR2AG1 (olfactory receptor family 2 subfamily AG member 1)
- RFX8 (regulatory factor X8)
- TSLP (thymic stromal lymphopoietin)
- CFP (complement factor properdin)
- OR56A3 (olfactory receptor family 56 subfamily A member 3)
- TBC1D3L (TBC1 domain family member 3L)
- ABCB1 (ATP binding cassette subfamily B member 1)
- TPPP3 (tubulin polymerization promoting protein family member 3)
- OR6A2 (olfactory receptor family 6 subfamily A member 2)
- PEX11G (peroxisomal biogenesis factor 11 gamma)
- MOG (myelin oligodendrocyte glycoprotein)
- IRAG2 (inositol 1,4,5-triphosphate receptor associated 2)
- TTC29 (tetratricopeptide repeat domain 29)
- FIBIN (fin bud initiation factor homolog)
- RANBP3L (RAN binding protein 3 like)
- TAC1 (tachykinin precursor 1)
- ADPRH (ADP-ribosylarginine hydrolase)
- MCF2 (MCF.2 cell line derived transforming sequence)
- PRKCA (protein kinase C alpha)
- DCAF17 (DDB1 and CUL4 associated factor 17)
- CRTC1 (CREB regulated transcription coactivator 1)
- SHISA9 (shisa family member 9)
- MELK (maternal embryonic leucine zipper kinase)
- STUB1 (STIP1 homology and U-box containing protein 1)
- CENPS (centromere protein S)
- DPYD (dihydropyrimidine dehydrogenase)
- RUNX1T1 (RUNX1 partner transcriptional co-repressor 1)
- TTC23L (tetratricopeptide repeat domain 23 like)
- CDCA5 (cell division cycle associated 5)
- EIF4B (eukaryotic translation initiation factor 4B)
- KIT (KIT proto-oncogene, receptor tyrosine kinase)
- MRPL43 (mitochondrial ribosomal protein L43)
- EAF2 (ELL associated factor 2)
- TRNT1 (tRNA nucleotidyl transferase 1)
- TMED1 (transmembrane p24 trafficking protein 1)
- MAP3K10 (mitogen-activated protein kinase kinase kinase 10)
- OR2A5 (olfactory receptor family 2 subfamily A member 5)
- SSH2 (slingshot protein phosphatase 2)
- NPNT (nephronectin)
- TRPA1 (transient receptor potential cation channel subfamily A member 1)
- CNR1 (cannabinoid receptor 1)
- NUP210 (nucleoporin 210)
- PTAFR (platelet activating factor receptor)
- TXNIP (thioredoxin interacting protein)
- POC1A (POC1 centriolar protein A)
- DGCR2 (DiGeorge syndrome critical region gene 2)
- TTLL1 (TTL family tubulin polyglutamylase complex subunit L1)
- STAM (signal transducing adaptor molecule)
- ZGLP1 (zinc finger GATA like protein 1)
- SLC46A1 (solute carrier family 46 member 1)
- OTOA (otoancorin)
- ZNF25 (zinc finger protein 25)
- PREX1 (phosphatidylinositol-3,4,5-trisphosphate dependent Rac exchange factor 1)
- TRIR (telomerase RNA component interacting RNase)
- DDX56 (DEAD-box helicase 56)
- SWT1 (SWT1 RNA endoribonuclease homolog)
- SPDYE16 (speedy/RINGO cell cycle regulator family member E16)
- PFKFB4 (6-phosphofructo-2-kinase/fructose-2,6-biphosphatase 4)
- MORC4 (MORC family CW-type zinc finger 4)
- CHRNA3 (cholinergic receptor nicotinic alpha 3 subunit)
- BCL6B (BCL6B transcription repressor)
- LRP2BP (LRP2 binding protein)
- NFKBIZ (NFKB inhibitor zeta)
- COMMD8 (COMM domain containing 8)
- CD37 (CD37 molecule)
- SLC67A2 (solute carrier family 67 member 2)
- ARLN (allregulin)
- HIBCH (3-hydroxyisobutyryl-CoA hydrolase)
- RNMT (RNA guanine-7 methyltransferase)
- ARSD (arylsulfatase D)
- UFM1 (ubiquitin fold modifier 1)
- PNISR (PNN interacting serine and arginine rich protein)
- RTKN (rhotekin)
- SDHC (succinate dehydrogenase complex subunit C)
- ATP5MC3 (ATP synthase membrane subunit c locus 3)
- SLITRK5 (SLIT and NTRK like family member 5)
- MAP4K5 (mitogen-activated protein kinase kinase kinase kinase 5)
- SPAG16 (sperm associated antigen 16)
- MOSPD3 (motile sperm domain containing 3)
- EFCAB6 (EF-hand calcium binding domain 6)
- PEMT (phosphatidylethanolamine N-methyltransferase)
- FBXO34 (F-box protein 34)
